KCNAB2
Homo sapiens, Harmonizome dataset LINCS L1000 CMAP CRISPR Knockout Consensus Signatures

potassium channel, voltage gated subfamily A regulatory beta subunit 2. Voltage-gated potassium (Kv) channels represent the most complex class of voltage-gated ion channels from both functional and structural standpoints. Their diverse functions include regulating neurotransmitter release, heart rate, insulin secretion, neuronal excitability, epithelial electrolyte transport, smooth muscle contraction, and cell volume. Four sequence-related potassium channel genes - shaker, shaw, shab, and shal - have been identified in Drosophila, and each has been shown to have human homolog(s). This gene encodes a member of the potassium channel, voltage-gated, shaker-related subfamily. This member is one of the beta subunits, which are auxiliary proteins associating with functional Kv-alpha subunits. This member alters functional properties of the KCNA4 gene product. Alternative splicing of this gene results in multiple transcript variants encoding distinct isoforms. [provided by RefSeq, Dec 2010] (NCBI Entrez Gene Database, 8514)

Link: https://ncbi.nlm.nih.gov/gene/8514
Set type: gene perturbation
Association: gene-gene associations by differential expression of gene A following perturbation of gene B
Measurement: gene expression by L1000 assay

Increased expression (250):
RPS4Y1 EIF1AY ZDHHC6 KDM5D GAPDH PTK2 CHEK2 ACAT2 TCN1 DPYSL3 PLN CFH ADI1 MYH11 ARG1 DDX3Y CXCL6 GALNT6 CPE GCA FBP1 OLFM4 AQP1 DCXR TATDN2
GSTO1 C7 LSM5 RPS5 MCUB FERMT1 MSMO1 NQO2 HSD17B12 MAOB IGF1 TAGLN PFDN5 KCTD12 RPL36 FXYD1 SLC25A15 LTA4H BCL11A ADO LCN2 SLC17A3 PTHLH TRMT2B PDIA3
HBB RBM3 HAL SLC37A4 RNASE1 FABP7 CPVL CRABP1 CCNF CDCA4 SERPINE2 ATP10B AQP9 CEACAM5 CD52 EEF1D CXCL1 PLAT AGTR1 NOVA1 TSPAN8 ASCL1 ASF1B FBLN5 GLB1
IL33 RPS26 E2F2 GAS1 RPP30 DACH1 PENK CXCL14 AK4 TREM1 CBFB DRG1 SCRG1 RPS6KA2 PLSCR1 MME RPS17 BHMT G3BP1 FST RCAN1 HMGB2 DUT ITGAE BRCA1
IFT52 KARS1 AOX1 AMIGO2 BIRC5 SERPINA3 HMGN2 BLM IGFBP2 SNRPG SDC1 SCD AGT HP ZBTB20 ALDOC COLEC11 NUP37 RPA3 ACSL5 NUCKS1 TRAPPC4 GSTA1 KLK10 CD40
GYG1 ALB PRKD3 ALCAM TRMT5 HPX PAH RAD51 CASP10 LPAR1 PARK7 EEF1B2 WFDC2 IMPDH2 EIF3L ATRAID CNN1 CYP27B1 IDO1 FXYD6 NSL1 CCNA2 LYVE1 UGT2B28 DHTKD1
CPA3 SRRD UROS CRP SLC47A1 TRAPPC3 ALDH6A1 SPARC DCUN1D4 IDE ESR1 PPA2 QKI RPS14P3 NES FUT8 ANP32E RPIA SPC25 TXNDC9 CXCL5 THYN1 RAB13 MSLN DES
PIPOX DYRK4 CPB2 RPL26 ALDOB BMX NDRG2 DEFA6 DUSP22 PLG CYP2E1 CNOT9 PHACTR4 BTBD1 GNG4 C1orf54 PTGIS PLPBP NAT1 IL1R1 HADHA SLC2A9 COXFA4 RPL14 FTO
PRDX2 POLE2 BIN1 FHL1 OGFOD1 SORD GSTM3 COG2 QDPR MLX PLTP TM4SF4 KIF5C TSNAX CYP3A5 GATM ASB13 PDZK1IP1 NDUFB1 IFT46 CDKAL1 MGMT TMED2 RPS25 SNX7
C6 EIF3I CFHR2 PEBP1 VPS35 GTF3A RARRES1 PSMA6 PXMP2 PTGDS ELOVL6 TMEM14B MAP7 FOXJ2 COL14A1 HSDL2 RPL11 USP9Y RLIG1 RPL29 RPL35 FGFBP1 NDP CAVIN3 ADAT1

Decreased expression (248):
XIC, SYNGR3, PEG10, GLOD4, DSP, MGLL, LEF1, MAGEA3, NEAT1, OPN3, SMC1A, PLK2, HMOX1, DHRS2, CTNND1, EMP1, H2BC12, LAMB1, GADD45A, AMDHD2, HSPA1A, DUSP5, NFKBIE, PERP, DDX3X,
ISG15, H1-2, MAGEA12, SLC38A1, FOXD1, BTG1, ATF3, CCN3, KRT7, MMP11, MCM2, COL15A1, MAGEA1, PRSS23, AKAP9, CST1, DMXL2, CTSZ, PPP1R15A, ABCG1, TNS3, PI4KA, CCNG2, RAB9A, BCL3,
IFIT1, TOX3, IER5, CCN2, KDM6A, CHST2, NXN, SERPINB8, H2AC6, MVP, CDKN1A, NEU1, RGS16, ACTN4, RND3, IFRD1, TAX1BP3, POU2AF1, CX3CR1, H2BC5, ACADVL, CITED2, MYOF, COL6A3, L1CAM,
AGAP1, IGSF3, CCR7, NEFM, LRRC1, RGCC, DNAJA1, AGRN, SOX4, LBH, PLPPR4, IRF1, MIR22HG, MYC, IGF2R, OLFML2A, MEST, POLG2, PRSS8, LAMA4, ADM, KIF5B, FGB, NAMPT, PIK3CA,
IL2RB, FHL2, PLXNB2, ANKRD11, FNDC3B, COL4A2, AHR, CTSA, RCBTB1, TMPRSS4, CAMK2N1, AFF1, MITF, LIMCH1, ZMAT3, JUNB, GOLGA8A, MBOAT7, CHST12, CD164, ANGPT2, EZR, BIRC3, SYCP2, GLRX,
NEFH, ABCC3, TWIST1, CHN1, EGFL6, CCL2, BSG, GPRC5A, ADAM10, EFNA1, PRAME, AMOTL2, ARL6IP5, EGR1, DOCK10, STMN2, HSPA2, RIN2, FLRT3, MED13, APOBEC3B, DUSP10, KRT8, PNMA8A, VLDLR,
ETHE1, CYP24A1, MTA1, INA, RTN2, OGT, MGAT4B, FGF13, YES1, KCNN2, COLEC12, EIF5A, TLN1, ITM2C, NID2, SCPEP1, KTN1, SERPINH1, NELL2, LOC105375355, MAFB, STAT1, GSN, RC3H2, KIF1A,
DOCK9, PIEZO2, TENM3, TFRC, CSF1R, KLF6, ZNF12, ANKRD10, ASAP2, MYO6, BCAS1, PHACTR2, GEM, PPFIBP2, PTCH1, PILRB, CLDN4, PLAAT3, SPATA20, TBC1D9, MICAL1, DNAJB2, PSAP, RAB1A, LYST,
SLC9D1, P4HA2, LY6E, LOXL2, HLA-DQA1, DNAJC6, GSE1, TNFSF4, PARP12, NLRP2, HSPB1, GATA2, S100P, INHBB, ATP6V1C1, PRPF8, MATN2, TRPM4, PMP22, SATB2, HK2, ZDHHC7, JUP, SEMA3B, CD14,
S100A11, YEATS2, CEL, PLXDC1, AKR1C2, ID2, SLIT2, S100A14, GAB2, INPP4B, SH3GLB2, IL7R, RAB7A, POR, JAK1, CLIP1, PPL, GPNMB, DLD, NVL, MYH9, VEGFA, OXTR
